Organism: Homo sapiens
Source: Enrichr library LINCS L1000 Chem Pert
Set type: genes differentially expressed after treatment with a drug or compound
Resource: https://clue.io/

Up-regulated or higher (71):
TCIM AQP3 WIF1 LGALS3BP RAB31 FADS1 SLC46A3 ETS2 CFD RARRES1 CYBA PSMB10 PDZK1 TXNIP EPHX1 RTN2 MTUS1 PTPRC CFB ABCC6 C3 TSPAN7 PDZK1IP1 COBL TRAK2
CEBPA SERPINA1 FYB1 OLFM1 ADIRF TYRP1 AKAP7 PLAAT4 TSC22D3 EDNRB BST2 SELENOP DHCR24 SLPI UCP2 WASHC4 NEFH ELF3 CALM1 LRIG1 SEMA5A CDH1 IL1R1 CRIP1 AKR1C2
COL1A2 HMOX1 COL3A1 CXADR ADD3 AIF1 CXCL14 SCML1 AKR1C1 PYCARD ADGRE5 SULT1A1 CXCL12 MVP VAV3 HNMT WNT5A SYBU SULT1A2 SEL1L3 CPS1

Down-regulated or lower (32):
- TRIB2 (tribbles pseudokinase 2)
- FOSL1 (FOS like 1, AP-1 transcription factor subunit)
- DUSP2 (dual specificity phosphatase 2)
- EGR1 (early growth response 1)
- GADD45A (growth arrest and DNA damage inducible alpha)
- SPRY2 (sprouty RTK signaling antagonist 2)
- EREG (epiregulin)
- BZW2 (basic leucine zipper and W2 domains 2)
- MAFF (MAF bZIP transcription factor F)
- AREG (amphiregulin)
- MRTO4 (MRT4 homolog, ribosome maturation factor)
- PHLDA1 (pleckstrin homology like domain family A member 1)
- HBEGF (heparin binding EGF like growth factor)
- TLCD3A (TLC domain containing 3A)
- CCND1 (cyclin D1)
- CA2 (carbonic anhydrase 2)
- IER3 (immediate early response 3)
- TUBB2A (tubulin beta 2A class IIa)
- ITGB5 (integrin subunit beta 5)
- CCN1 (cellular communication network factor 1)
- ITGA6 (integrin subunit alpha 6)
- CAVIN1 (caveolae associated protein 1)
- PHLDA2 (pleckstrin homology like domain family A member 2)
- SPRED2 (sprouty related EVH1 domain containing 2)
- CTNNAL1 (catenin alpha like 1)
- PEA15 (proliferation and apoptosis adaptor protein 15)
- PAWR (pro-apoptotic WT1 regulator)
- JUN (Jun proto-oncogene, AP-1 transcription factor subunit)
- THBS1 (thrombospondin 1)
- ACTN1 (actinin alpha 1)
- DUSP4 (dual specificity phosphatase 4)
- AK4 (adenylate kinase 4)

Gene list: LJP006 BT20 24H-canertinib-0.12
